Organism: Homo sapiens
Source: Enrichr library LINCS L1000 Chem Pert
Set type: genes differentially expressed after treatment with a drug or compound
Resource: https://clue.io/

Up-regulated or higher (136):
AASS, ADAMTS7, ADCYAP1, ADRA1A, AGO2, AKAP8L, ANKRA2, APOE, APPBP2, AQP1, ARHGAP28, ASIC2, ATP5MJ, AURKA, BCAN, BMP15, BMP3, BSPRY, BZW1, C11orf71, C1QA, C6orf62, CACNA1B, CALM3, CALU,
CCDC59, CCL25, CCND1, CCND2, CCR9, CD44, CD52, CENPC, CEP104, CEP164, CFH, CHMP1B, CHMP6, CLEC16A, COL11A2, COL2A1, COPZ2, CRAT, CTBP1, CXCL9, CYLD, DCLK1, DCTD, DERA, DICER1,
DOCK6, DPF2, DPM2, DTL, DYNC1LI1, DYRK2, EDA, EDA2R, EDEM3, EHD2, EML3, EPS15, ESR1, EZH1, FAM168B, FOSL2, FOXC2, GLI2, GLRX3, GOLGA1, HADHA, HDC, HEMK1, HIGD1B, HNF4G,
HSP90B1, HSPH1, HTR3A, IFT81, IL16, IL6ST, INSL4, IPO13, IQCH, IQGAP1, ITGA2B, ITGA5, ITPR3, JAK3, KAT7, KCNJ12, KLHL21, KRT10, LAP3, LIMCH1, LOC100508797, MACF1, MAU2, MBNL1, MELK,
MPIG6B, NABP1, NOX4, NOX5, NPY, NR0B1, NR0B2, NREP, ODR4, OSGIN1, P4HA2, PAGR1, PCDH1, PKLR, PKP3, POU5F1P4, PPIB, PRCP, PTK2B, PTPRC, RABL6, RAD50, RER1, SH3BP5, SMC1A,
SOX11, SPACA9, TALDO1, TANC2, UBE3B, VWA7, WASHC3, WNT7A, WSB2, ZFAND5, ZNF586

Down-regulated or lower (85):
AASDHPPT, ABCA2, ACO2, ACSL3, ACSL5, AFF1, AGK, AKT1, ALDH1B1, ALDOA, ANXA2P3, APAF1, APOC4, ART3, ATF6, ATP2C1, ATP6V0C, BID, BLK, CAPRIN1, CAPRIN2, CASP2, CCDC30, CDC14B, CDKN2D,
CDV3, CEACAM5, CETN3, CHCHD7, CHD1, CHD3, CMA1, COL6A1, COPB2, CRYZ, DCAF7, DCTN1, DDO, DDX43, DOCK9, DSP, DYNC2LI1, EFCAB14, EFNA4, ELAVL1, ELK4, ERBB2, EVA1B, EYA2, FAM184A,
FBN2, FBXO11, FERMT2, FN1, FN3K, GATA2, GLRA2, GPER1, GPR161, GPRASP3, GRB10, GYS1, HACD3, HR44, IGF2BP2, IGF2R, IGSF3, IKBKB, JADE2, KARS1, KCNJ13, KIF22, KYAT3, MAPK13, MIR9-1HG,
PIK3R3, PROS1, PSME1, PTK2, SEC63, SPTAN1, TARBP1, ZMYM2, ZNF821, ZNF83

Gene set: CPC012 VCAP 24H-BRD-A43155244-10.0
